Retinoic acid_SHP-77
Homo sapiens, Harmonizome dataset Tahoe Therapeutics Tahoe 100M Perturbation Atlas

Retinoic acid perturbation in SHP-77 cell line (Tahoe Therapeutics)

Set type: drug perturbation
Association: gene-drug perturbation associations by differential expression of gene following drug perturbation
Measurement: gene expression by RNA-seq

Increased expression (100):
ADARB2, MCL1, SGIP1, NRG1, GPC6, GBE1, NR3C1, CAMK1D, STC1, RORA, IGFBP5, ASPH, ESRRG, NBEA, MCTP1, ST18, SNAP25, TSHZ2, EYA2, ERRFI1, HIVEP2, ASIC2, NCKAP5, STXBP5, EPHA6,
SMOC1, SDK1, EFNA5, DOCK5, CACNA1A, GRB10, KCNB2, BACE2, NELL1, KCNMB3, KIF26B, FNDC3A, MYCBP2, NDRG1, ARFGEF3, DGKD, CNKSR3, MYH9, SETX, SVIL, NAV1, NANOS1, LCOR, SMYD3, ZSWIM6,
AUTS2, MYT1L, SNTG1, SP100, COL22A1, PAEP, EXT1, ZFHX3, SLC38A2, INHBA, TRIM9, ANKRD36C, HOMER1, NAV2, DCBLD2, PITPNC1, CDK13, TRAPPC9, EGFR, MSN, FAM13A, PRG2, SCFD1, RIMS2, LINGO2,
ZBTB20, NEDD4L, TANC2, PELI2, KLHL29, AP3B2, BNIP3L, ANKH, LRFN2, P4HB, PALLD, RNF144A, SIK3, RIGI, UBE2QL1, SLC4A7, TRIP12, PHLDA1, IGFBP2, GOLGB1, CEMIP, EGLN3, WLS, PARM1, IVNS1ABP

Decreased expression (100):
PTMA, TENM1, HSP90AA1, TOP2A, CALCA, CENPF, FTL, GAPDH, RPS6, SINHCAF, RPS21, PABPC1, RAD21, HNRNPA2B1, RPS3, RPL26, MKI67, NCOR1, HSPA5, PEG10, NUCKS1, RPS8, RPL23, HSP90AB1, MT2A,
RPL8, EIF4A1, NIPSNAP2, HSPD1, MIS18BP1, NFIA, ARL6IP1, S100A9, RPLP1, RPL35, SF3B2, ENO1, ROBO1, RPL11, RPS16, TXNRD1, YWHAZ, MATR3, RPS27, ERO1A, RPS27A, GNAS, RPL7, SYT1, G2E3,
H1-0, NAMPT, ATP5F1E, RPL32, RTN4, YBX1, RPLP0, RPL19, TUBB, RPS23, UBB, STMN1, RPL12, HMGB2, RPL36, ZNF292, HNRNPU, NIPBL, RPL5, RPL37, LOC112694756, PCCA, RPS19, CCDC88A, KPNB1,
RPL35A, TPT1, RPL37A, SMC4, PSMA7, PRKDC, RPL38, TPX2, NAP1L1, RPL30, RPS25, UQCRB, NUF2, RPL34, PJA2, TMSB10, DEK, REV3L, CKAP5, FOXC1, PBK, XPO1, VGF, SET, EIF1
